Organism: Rattus norvegicus
Source: Enrichr library DrugMatrix
Set type: genes differentially expressed in rat or human cells and tissues after a compound
Resource: https://ntp.niehs.nih.gov/drugmatrix/

Up-regulated or higher (335):
Camta2, Timcc, Prodh2, Decr1, Cib1, PTHR1, Npc2, Pccb, Rps10, Sert1, Mcrip2, Rbis, Pbld1, Mrps35, Me1, Gpx3, Nme3, Ndufs7, Acp5, Ran, Echs1, Mrps24, Tyrobp, Trappc6a, Copz1,
Fkbp5, Arl2bp, Psmb3, Rhoc, Fxyd2, Lamp1, Vps25, Jagn1, Stard10, Sertad1, Slc6a8, Itpa, Rdh10, Naxe, Ttc1, Uap1l1, St3gal6, Eif3g, Atp5f1d, Anapc11, Cyp2e1, Cmbl, Sar1b, Cstb, Tpd52l2,
Rapgef5, Haus7, C1qc, Rarres2, Srrm2, Bsg, Utp3, Atf6b, Fam107b, Kmt2b, Atp6v0b, Cmtr1, Emc10, Rps11, Use1, Bach1, Aspg, Pfdn5, Pck1, Atg12, Dcxr, Eif5, Slc19a1, Dnpep, Ldhal1,
Psmb4, Usp2, Palm2akap2, Erp29, Atp6v0e2, Rock2, Ldha, Snx5, Cope, Hexa, Gamt, Dohh, Etfb, Ppfia4, Mgst1, Ethe1, Hsd17b10, Kcna2, Urod, Rpl10a, Nme1, Rpsa, Cyp51, Chd7, Cryab,
Tnfrsf12a, Slpi, Fcgrt, Txndc15, Exosc4, Tmed7, Slc48a1, RGD1561181, Mif, Odc1, Stx5, Ldhb, Tmem176a, Selenbp1, Isoc2b, Slc25a33, Tmem147, Eif2s1, Ibsp, Gsta2, Pdzd11, Tpt1, Prph, Lrrc42, Pitpnb,
Sdhb, Rab17, Pi4ka, Rps19, Dab2ip, Zfp541, Comt, Klf9, Selenoh, Lmcd1, Mrpl9, Ppp2ca, Ndufaf8, Idh3g, Camk2n1, Urm1, Psme4, Acadl, Slc22a1, Eef1b2, Nap1l4, Nop53, Cdk19, Emc3, Slc17a5,
Nsun2, Selenof, Ppcs, C1qb, Igfbp2, Rnaset2, RGD1564906, Hspe1, Psmd13, Rnf19a, Rps15, Tbca, Crat, Cox18, Psme1, Bdh2, Trak1, Psma6, Arl1, Msrb1, Ppie, C18h18orf32, Anxa1, Csrp1, Ldhd,
Araf, Grpel1, Macrod1, Dcph1, Tff3, Nit2, Nit1, Ccdc12, Mrps23, Ybx3, Rps3a, Akr1a1, Tsc22d1, Rack1, Rps17, Ltap1, Rhcg, Spp1, Slc7a12, Atp5po, Adh1c, Eif2s2, Tmem223, Acaa2, Acads,
Bap1, Gstm1, Pfdn1, Rpl10, Psmc1, Msrb2, Fbxw5, Ninj1, Ndufb8, C1qa, Ppp1r14a, Tmem50a, Gstt3, Sgta, Anapc2, Fuca1, Rps20, Guk1, Sae1, Prpf4b, Rpl12, Cuta, Lmbrd1, Sod1, Defb1,
Mrpl28, Atp5mc1, Echdc2, Edf1, Cops4, Uqcc2, Eci3, Kat5, Swi5, Psmc2, Uso1, Slc22a12, Psma5, Mpp1, Amfr, Sult1c2a, Ephx2, Ostf1, Nherf1, Ntmt1, Pgam1, Rpl35a, Tmem252, Dgcr6, Stat3,
Epb41l5, Coro1b, Cd74, Psmd3, Tmem14c, Rtcb, Notch2, Samm50, Khk, Eif4a1, Slc9a3, Mrps33, Ndufa3, Gadd45gip1, Pdrg1, Thnsl2, Kdelr1, Tst, Atp6v1f, Cox7a2l, Serping1, Cxcl12, Psmb7, Hopx, Etnk1,
Cltrn, Popdc2, Alad, Sptbn1, Mpst, Upb1, Lyz2, UGT1A6, Mrpl15, Napa, Ccng1, Puf60, Mgp, Diaph1, Retsat, Ggh, Psmb10, Atp5f1c, Nedd8, RT1-DMb, Grhpr, Rpl32, Nudt14, Cox7b, Apoe,
Cd302, Hypk, Uba2, Ezr, Prxl2b, Rps6, Wfdc2, Gda, Gnmt, Nme2, Fth1, C1h11orf58, Mmp11, Nudt16l1, Usp3, Rbp1, Itm2c, Sparc, Tns1, Rin2, Tsku, Vmp1, Tmem256, Dnaja2, RGD1565157,
Acaa1b, Psmc4, Actl6a, Eps8, Krt7, Klk1b3, Slc6a18, Eef2, Fahd2a, Ppa1

Down-regulated or lower (265):
Fos, Ppp1r1a, Psat1, Ppp1r1b, Dpp7, Pyroxd2, Snw1, Ctsh, Map3k12, Akap4, Dstn, Uqcrc2, Rfc1, Coprs, Pole4, Ndufv2, Calb1, Btbd1, Dhtkd1, G6pc1, Kctd6, Hnmt, Cisd1, Mrfap1, Fem1b,
Tspan12, Fbxw11, Abhd14b, Cd63, Btg2, Cyp4a8, Cxxc5, Acox1, Acsl4, Aqp7, Mrps5, Tpm4, Tspan3, Pah, Rb1, Plekhb2, Acsm2, Pgap2, Egf, LOC103690178, Acss2, Rps8, Atp6v1a, Cdc42, Lamtor1,
Gatm, Arl6, Aldh6a1, Snx2, Atp5f1a, Ccdc47, Vps29, HIAT1, Arfgef1, Cycs, Akr7a3, Dusp7, Cyb5b, Glmp, Zfx, Hnrnpm, Msmo1, Nomo1, Pdcd2, LOC690109, Lrpap1, Pts, LOC302085, Calm2, Lactb2,
Cltc, Scp2, G0s2, Acly, Acta2, Atp2b1, Sypl1, Npm1, Lrpprc, Cryz, Perp, Fh, Ankrd13c, Rbpms2, Ndrg1, Irf2bpl, Glul, Psph, Laptm4b, Rnf5, Nlgn2, Slc38a2, Stard7, Fmo1, Armc5,
Bzw1, Mavs, Scrn2, Apcs, Numa1, Txnip, Nsmaf, Jun, P4hb, Ccni, Mpc1, Marf1, Gal, Ubl3, Mrpl16, Hao2, Nedd4, Ces1c, Adora3, Nudt4, Slco1a1, Umod, Tmlhe, Ugdh, Dgkg,
G3bp2, Nptn, Tcp1, Egln1, Ctsl, Mat2b, Fbln5, Adamts1, Nnt, Arl8b, Atp1b1, Prdx1, Pgrmc1, Lsm10, Rab11a, Gdi2, Tceal8, Acsl3, Pex39, Agxt2, Ppfibp1, Akr1b1, Gss, Dram2, Bcap31,
Pdia3, Chmp5, Ppp1cb, Commd9, Pabir1, Nat8f3, Zfp36l1, Mtch2, Tacr1, Rraga, Papss1, Map4k3, Acadm, Tmed2, Txn1, Cth, Lamp2, Myadm, Maf, Gclm, Fmo3, Hnrnpk, Nptxr, Ptpro, Pgk1,
Dynll1, Slc25a3, Ankrd13a, Col4a5, Canx, Zfp36, Bkgd, Rfk, Gapvd1, Picalm, Ywhah, Gfm1, Dync1i2, Galnt11, Prkar2a, Inhbe, Ddc, Tsen34, Anp32e, Mccc1, Eif4e2, R3hcc1, Ttyh3, Xpr1, Mmp2,
Pcbp1, Tceal9, Slc22a18, Psma1, Clp1, Chchd3, C1qbp, Slc3a1, Ddit4l, Nrep, Dlat, Clk4, Selenop, Arf4, Hspa8, Bpgm, Tubb4b, Glod5, Vegfa, Ivd, Banf1, Adi1, Pdk2, Uqcrh, Uhrf2,
Hsbp1, Anpep, Dnajc3, Id3, Hand1, Ndufb11, Cnn3, Dio1, Vdac2, Fads3, Thada, Pnrc1, Ifrd1, Vdac3, Apoo, Mxd4, Epcam, Atp6ap2, Gsta3, Atp5mc3, Prkar1a, Gmfg, Ckap5, Cdh1, Nfe2l2,
Tubb5, Atrnl1, Enpep, Inmt, Sdcbp, Sostdc1, Pecr, Spp2, Rpl6, Aadat, Mal2, Igfbp5, Snx3, Pnrc2, Lrp2

Gene list: Betahistine-1500 mg/kg in Water-Rat-Kidney-5d
